Organism: Rattus norvegicus
Source: Enrichr library DrugMatrix
Set type: genes differentially expressed in rat or human cells and tissues after a compound
Resource: https://ntp.niehs.nih.gov/drugmatrix/

Up-regulated or higher (300):
Tmbim6, Man1a1, Rpl6, Gstm1, Gsta3, Tat, Rbp1, C9, Rpsa, Mrps7, Bsg, F5, Secisbp2l, Pcbp1, Pbld1, Eci3, Cmbl, Klf15, Sdc2, Ang, Rpl32, Btf3, Prodh2, Gpx3, Stat2, Akap4,
Chdh, Slc22a1, Aadat, Ppm1a, Bcas2, Crem, Rpl39, Sult2a1, Kdelr2, Itih4, Cp, Optn, Plg, Pianp, Ccnt2, Gdf15, Eif2s2, Uqcrc2, Acta2, Swi5, Ca5a, Polg2, Cldn3, Xirp1, Tob2,
Atp5f1a, Gbe1, Pacc1, Psmb4, Guk1, Desi2, Mxd4, Naxd, Reep6, Maob, Immt, Cltrn, Srd5a2, Rnaset2, Hsd17b10, Atp5mc1, Gars1, Acly, Yars1, Slc25a3, Rarres2, Timm8a1, Mfsd2a, Il6st, Cdc42,
Dio1, Tfrc, Smim14, Proc, Ldhal1, Ybx3, Mrps23, G0s2, Dgat2, Acadm, Qki, Nme2, Rbm25l1, Upb1, Akr1a1, Tomm20, Enpp2, Rnase4, Apcs, Retreg1, Slc25a33, Copb2, Fam120a, Cxxc5, Nnt,
Pfdn5, Sult1a1, Ythdf3, Slc38a2, Lipc, Psat1, Akr7a3, Ppp2r5e, Ces1e, Sult1c2a, Nupr1, Nr0b2, Txnip, Hmgb1, Otc, Trak1, Nr1h4, Gck, Gcgr, Fgb, Stap2, Hspa8, Sds, Tgoln2, Glul,
Psme2, Depp1, Atp6v1f, Chmp5, Tm4sf4, Mtss1, Zfp36, Klf9, Ccl22, Cyp8b1, Pon1, Rpl29, SULT1C1, Serpina7, Fmo3, Sdf2l1, Cideb, C5h1orf210, Tmcc2, Amfr, Alas1, Nlrp6, Tmem150a, Eif4ebp1, Cox7b,
Nudt4, Dpys, Lypla1, Gc, Rps5, Hnrnpm, Rack1, Rad23b, Akr1c14, C4bpa, Ephx1, Slc27a2, Dynll2, Ufsp2, Smpdl3a, Vmp1, Tpt1, Ctsc, Tmed7, Arg1, Slc25a30, Chac1, Peli1, Asns, Pts,
Amacr, Aldh6a1, Zfp354a, Paics, Sar1b, Vkorc1, Cyp17a1, Ctsh, Fetub, Sqor, Nedd4, Capn6, Tmem205, Stard10, Ppp1r3c, Itih3, Uqcrh, Clta, Pccb, Pfdn2, Txndc12, Emc3, Icam1, Bach1, Pon2,
G6pc1, Dmgdh, Nit2, Fth1, Fmo1, Sorbs1, Vtn, Lcat, Aox1, Kdelr1, Slc37a4, Atp5f1c, Hsd17b2, Rps17, Rps19, Hmgcr, Nr3c1, Snrpb, Gk, Cpt1a, Mrps28, Nit1, C3, Lrpprc, Nr1i2,
Pah, Slc2a2, Ugp2, Cd63, Mgst1, Dstn, CES5, Gspt1, Ivns1abp, Fabp1, Zeb1, C1s, Etfb, C17h6orf62-ps1, Rpl23, Gch1, Rida, Glyatl2, Atp5mf, Egfr, Rpl35a, Prph, RT1-Da, Fbp1, Rps8,
Serpina3m, Atp1b1, Tmem38b, Hibadh, Ifrd1, Tsc22d3, Usp38, Bri3, Cycs, Hacl1, Pdpk1, Tmed2, Ak2, Il6r, UGT1A6, Apoe, Cyp7a1, Spp2, Ugt2b15, Creg1, Slc6a18, Cavin3, Rdh16, Usp2, Herpud1,
Unc5a, Cfi, Cars1, Ube2g1, Mtarc2, Serpina3c, Fabp7, Npm1, Slc25a20, Txn1, Tsku, Rps3a, Cyb5a, Wbp1l, Mat1a, Tmed9, Rnf139, Marchf6, Ndufs6, Glrx3, Lamtor2, Lamp2, Ndel1, Rps7-ps20

Down-regulated or lower (300):
Arf5, Dnase1l3, Actl6a, Acadl, Cyp2a2, Oas1k, Tyrobp, Vps51, Mrpl16, Echs1, Clu, Macroh2a1, Arl1, Rnasek, Hdip1, Gusb, Psmc2, Csrp1, Cops9, Mgmt, H1f0, Serpind1, Dcxr, Ubl4a, Stac3,
Canx, Hmga2, Cd302, Psma6, Sigmar1, LOC679725, Abcb6, Tacr1, Nfe2l2, Hspa5, Lhfpl3, Micos10, Faap24, Slc22a18, Acsl4, Popdc2, Smad5, Psma4, Dapk1, Rrp7a, Anp32a, S100a16, Shmt2, Ola1, Cyp2e1,
Agxt2, Osgin1, Tprg1l, Cmpk1, Ndufa3, Acox2, Asic3, Tmem254, Slc25a10, HSD3B, Pxmp2, Ddc, Ndufa5, Mrpl17, Babam2, Rai14, Gmppa, Slc40a1, Ibsp, Kgd4, Fbxw5, Ube2l6, Alb, Bpnt1, Nlgn2,
Khk, Psmd2, Baat, Mpc1, Cyp2f4, Dnajc15, Puf60, Yipf1, Adipor2, Rpl10, Cpn1, Nedd8, Nipsnap3a, Rps15, Arap1, Gstt3, Acox1, Map2k5, Rcbtb2, Ctsd, Slc10a1, Vrk3, Hoga1, Slc16a1, Pttg1ip,
Ahcy, Trap1, Phb2, Selenop, Dlc1, Eif2s1, Wdr83os, Sert1, Acaa2, Grpel1, Clpx, Gabarap, LOC302085, P4hb, Inmt, Ftcd, Tubb4b, Tmem14c, Ldha, Tln2, Cox14, Pmvk, Ccz1, Lman1, Chst10,
Rnls, Mtarc1, Mif, Hmgcs1, Pgap6, Comt, Ghdc, Enpp3, Fads1, Sparc, Tmed10, Cpq, Spon2, Usp18, Mrpl28, Spcs3, Adora3, Atp5mc2, Eif4e2, Sub1, Psmc1, Capn15, Abcb11, RGD1561181, Psmb3,
Tent2, Rab17, Rps11, Pgk1, Apoa1, Ebpl, Ethe1, Sult1e1, Adh1c, Atp6v0b, Ubqln1, Cyp2c11, Hprt1, Gsta2, Prodh1, Bola1, Dusp2, Apoc1, Urod, Tmem126a, Lias, Tars1, Usp5, Pabir1, Lage3,
Perp, Mrpl41, Tmem256, Hspe1, Mtch2, Dpp4, Akr1d1, Tmem176a, Fahd2a, Cyp3a18, Nsdhl, Ugdh, Sec22b, Cops4, Lsr, Glod5, Psmg1, Rps6, Gnmt, Katnbl1, Psme1, Dnaja2, Ssna1, Mvk, Cyp2c22,
Mbl1, Hao2, Cops6, C4bpb, Mgat1, Psma5, Tsc22d1, Pemt, Kcna2, Srd5a1, Uxt, Isca2, Scp2, Etf1, Eif5, Tst, Azgp1, Slpi, Carhsp1, Mcee, Stmn1, Nqo1, Ndufb5, Banf1, Sod1,
Hsd17b6, Cebpa, Mrps5, Adhfe1, Olig1, Pld2, Orm1, RGD1565157, Gucy1b2, Rpl12, F10, Ces1c, Mrps12, Fbxo9, Adra2b, Pmpca, Psmd13, Msmo1, Fkbp11, Gadd45a, Creld2, Urah, Ppa1, Rab38, Hp,
Selenof, Ssr2, C18h18orf32, Tram1, Apoa2, Aldh3a2, Sc5d, Serpina3n, Adi1, Ndufb11, Aifm1, Pnrc1, Mvd, Cdo1, Haao, Phpt1, Atp5mc3, Cth, Cd1d1, Selenbp1, Cisd3, Polr2i, Hmgn1, Bckdhb, Tmt1a,
Lrp1, Cdc50a, Slc38a3, Acads, Vdac2, Ttc1, Tbca, Inhbe, Abcc6, Wfdc2, Foxa2, LOC100125365, Tnfsf12, Tmem97, Cyp2c6, St3gal6, Zfp36l1, Fkbp1a, Cbs, Cyp1a2, Rdh11, Acadvl, Rab11a, Gjb1, Kank1

Set: Ciprofloxacin-72 mg/kg in Corn Oil-Rat-Liver-0.25d
